# Cell-essential genes in T.T

Organism: Homo sapiens
Source: BioGRID ORCS
Library: Human CRISPR Library v.1.1 (CRISPRn, knockout, Cas9)
Format: Pool, negative selection
Genes scored: 17995
Analysis: BAGEL
Hit criterion: Score.1 (Bayes Factor) > 0.0
Study: Behan FM (2019), PMID 30971826

Genes with a Scaled Bayesian Factor (BF) greater than 0 were identified as fitness genes (hits) for this cell line in this CRISPR screen. The modified BAGEL analysis computed gene-level BFs by the sgRNAs by averaging them instead of summing them. A 5% FDR threshold was used.

Hits (725):
UBL5, UBA52, SNRPG, SNRPE, SNRPD3, SF3B3, SF3B6, SF3A3, SARS1, RPS15A, RPL5, RPL24, RPL18A, RPL15, RAN, RAD51, POLR2B, POLR2A, PLGLB2, PHB2, LTO1, NPIPA5, SNU13, NDUFC2-KCTD14, NAA38,
MAD2L1, ISCU, EIF1AX, DTL, DHDDS, CLP1, CDC27, CCND1, BCL2L2-PABPN1, BANF1, AURKB, PRPF19, RPS12, RPL21, PPP1R7, NARS1, RPS19, KIF11, GTF2B, GGPS1, PLK1, RPL13, SMU1, ECD, ERH,
RRM1, YJU2, UBE2I, MTREX, DAD1, LSM7, CDK1, PSMC6, RPS8, PRPF38A, RPS23, SEC61A1, RPL23, EFTUD2, PSMA2, RPS15, PSMA5, GSPT1, CIAO3, RPL11, RPS21, RPL6, PRELID1, SCD, NSF,
LSM2, RPS7, PAFAH1B1, SBDS, PSMC5, CENPN, TUBG1, CSE1L, PHB1, PSMD6, TOMM22, RPL3, PSMB3, TSR2, NCBP2, BUD31, PRPF4, ARIH1, ATP6V0C, RPS14, MAK16, POP5, XAB2, POLD1, CRNKL1,
RPL36, SRSF3, COPS5, POLR2D, DARS1, RMP64, PSMA1, ATP6V1A, UBE2M, SRP19, RSL1D1, RPL37A, TXNL4A, VCP, RUVBL2, ABCE1, MED31, DUT, HSPA8, ANAPC10, PSMA3, WEE1, WDR33, COPA, MED11,
RACK1, EIF2S3, CDK9, RPS11, RPL10A, VPS28, POLR2K, ATP6V1B2, SNRPA1, POLR3A, KRTAP5-7, YARS1, LCE1A, POLR2F, EIF2B3, SNAP23, KARS1, ATP6V1D, CDC16, LARS1, RRN3, LSM4, RPL8, RPL14, RPAP1,
CHMP2A, SAP30BP, GPN2, EEF2, PSMD14, CENPM, HNRNPK, UBA1, PSMD12, EIF2B4, ELL, HAUS3, GTF2E1, NAA50, FBXO5, THOC2, PSMA7, TUT1, GINS1, RPS28, PRELID3B, MED6, RPL27A, EIF3B, SNRPD1,
POLR3F, TBCA, CDK7, BIRC5, ACTR10, PPP1R12A, KAT8, SNRPD2, UTP15, NAPA, RTF2, SDE2, RHEB, RPS16, RPL31, PCNA, HMGCS1, COX19, EIF4A3, PSMB1, RPS3, SART3, TIMM23, H2BC9, POLR2H,
CDC20, SAMM50, PUF60, HARS1, PPP1R11, SF3B5, EIF3A, SRSF7, PPP1CB, RPA1, POLR2G, TOP2A, RBM39, SF3A1, CCNK, CFAP298, RPL18, HAUS1, GINS2, CDC7, PSMB2, NEDD8, ESPL1, PHF5A, EEF1A1,
NUTF2, POLR2C, PSMB5, ALG1, RPL17, SRSF2, RBX1, PHGR1, MBD3L3, NUP160, FARSB, RPL32, GRB2, RRM2, RPP14, COPS2, CTDP1, SRSF1, H2BC4, NUF2, ALYREF, LSM5, COPB2, CCT2, CCT6A,
GTPBP4, SPC25, KCMF1, ATP6V1E1, CHEK1, RPL36A, PPIL2, RPS24, H3C13, FARSA, CKAP5, CCT8, POLR2L, DONSON, CPSF3, NEDD1, PSMB7, PSMC4, CCT3, BUD23, NOP58, RPS5, SMC1A, RNPS1, RPL13A,
VPS25, RAD21, SF1, HCFC1, SKP1, TONSL, ZPR1, SDAD1, RPS9, RPP40, H2BC3, SNAPC1, DDX18, ZNG1C, NRF1, RARS1, CDC45, GNL3, POLR2E, POLR1F, INTS4, DDB1, NUBP1, PPP2R1A, COPZ1,
ATP5MJ, H2AC14, CENPE, CHAF1B, PSMB4, RCC1, RPL12, PPWD1, INTS11, SNRPB, RUVBL1, DDX20, UFD1, CDC23, WARS1, ARCN1, PRPF8, DTYMK, BRF2, RPP38, NAA10, AARS1, PCBP1, TRAPPC3, TP53RK,
NVL, CDC37, GPN1, SLC33A1, MAT2A, RPS20, FAM133B, EIF2S1, ETF1, UTP11, NCBP1, NOP56, KIN, RPL19, NOP16, DHFR2, PGGT1B, TARS1, NUDT21, EIF3I, USP39, IGBP1, RBBP4, CINP, STX4,
RPS6, 9142, PDAP1, RBM14, PPP3CB, HEATR1, RPA3, SUPT16H, ANAPC1, PPP2CA, UPF2, NANP, ANKMY2, PREB, RPS18, MAP2K4, MZT1, IK, NPLOC4, CCNH, HNRNPL, U2AF2, LUC7L3, CDC123, CDC5L,
RGS13, TTK, PDRG1, SNRPB2, DDOST, TTC27, THOC7, RPAP2, SLC25A40, SS18L2, KIF23, SF3B4, IPO11, WDR12, ALG5, NAA15, EIF2S2, URI1, IFNA5, GARS1, ZNF705G, SPC24, KANSL2, NOL10, EIF3CL,
MED17, MCTS1, WDR70, NSFL1C, DHX15, RBMX2, RPF2, DDX56, MRPS14, ORC6, COPS8, UBE2L3, GPKOW, U2AF1, RPS13, POLE2, ALG13, PRKAG2, PPP2R2A, NUP98, DDX47, CHMP6, RPAP3, GTF2A2, RANGAP1,
DCTN5, RBM17, RABGGTB, UGT1A5, TARDBP, U2SURP, FSAF1, CDC6, RPL4, RPS27A, SSU72, PAM16, GRPEL1, NMD3, CDCA8, ISYNA1, SLU7, MCL1, TICRR, PSMA4, RPS4X, ERVV-2, ALG11, SYMPK, SELENOK,
PSMC1, RBBP6, SNRNP25, IFNA4, DKC1, H2BC7, PSMD3, ANAPC5, KPNB1, ATP2A2, SNRNP70, YKT6, H2BC15, LUC7L2, SPDL1, VPS50, ACTL6A, SRRT, ISG20L2, RBM22, QARS1, ARPP19, PPP1R15B, ARF4, PSMD1,
RBMX, RPL30, DENR, HSPA5, COPB1, POP4, UBE2H, RPL27, MAP1LC3B, SRP54, ZNF98, ATP5F1D, PSMC3, RPL7A, DHFR, SEC61G, CENPK, PAK1IP1, OPA1, XRCC6, TBL3, CFAP47, GTF2F2, CSNK2B, MORN2,
ZCCHC9, DHX16, RPA2, RFC1, PWP1, SMC3, AK6, CPSF6, PTPN11, SCAP, MED7, SACM1L, PFDN6, NCAPH, RSL24D1, CTCF, TPX2, PRC1, NAE1, RFT1, DNAJB11, UGT2B15, BNIP3, LLPH, ABCF1,
ELMOD1, CAB39, CETN2, PKMYT1, CDT1, DDX39B, NUP133, DYNC1I2, TYMS, NCKAP1, SNAPC2, CACTIN, TFB2M, RPSA, MRPS21, VIRMA, SRP9, PFDN4, CCT7, RGPD6, DAP3, VARS1, THOC1, SSB, SEC63,
HIKESHI, NIP7, EIF3G, TIMM44, ERLN, PLK4, USP5, GNL2, ANKLE2, LIN9, AFG2A, LRRC37A3, DYNC1H1, ZWINT, ZNF267, RPLP0, TIMM17A, SNW1, NEK5, DDX10, RCOR1, ANAPC4, AKIRIN2, URB2, SPOUT1,
BARD1, MTBP, INCENP, COPS4, VGLL3, HYAL4, DNAJC11, STXBP3, PHAX, NHP2, MAGOH, LONP1, WDR77, UBE2V1, EIF2B2, DAP, CENPW, PELO, SKIC8, SLC4A7, SMNDC1, CDC42, SLC25A3, EFNB2, CUL3,
EXOSC9, PPAN, TRNT1, PISD, ICE2, NFS1, AQR, ZBTB41, NOL6, CWC22, FKBP1A, ILF2, POP7, GUK1, RBBP5, LSM6, PRAMEF2, CARS1, BUB3, RRP15, PSMA6, TNPO3, NDUFB3, RGPD1, BCS1L,
MYL12A, AAMP, POC1B-GALNT4, ARL1, ELP2, IMP3, H2BC11, TTC1, TACC3, EPRS1, HAUS2, SKA1, IFNA21, POLR3B, CHAF1A, RIIAD1, CDIPT, ANAPC11, NPM1, RFC4, GINS4, PFDN2, TTC19, MDN1, ALG1L1P,
NCOR1, SEC14L2, BIVM, ZNG1A, SKAP2, CHERP, TOPBP1, HNRNPC, MRE11, LAMTOR3, CCDC59, ARPC4, FCF1, UQCRQ, 729574, TYK2, TOMM40, ZBTB17, BET1, WDR3, SUGT1, SCFD1, PWP2, EIF5A, USP46,
PRR14L, RRP1, MAX, RPL35A, KERA, MED10, SF3A2, MVK, MED28, MPHOSPH10, MRPL34, ATXN10, NIFK, TAF12, YRDC, EYS, CACNG2, COX17, PCID2, MARS1, MRPS5, RAE1, RNF24, DNTTIP2, KNL1,
CPSF2, RPS4Y2, NDUFS2, FBXW11, KIAA1143, COPE, FAM86B1, SNRNP27, FBL, PAPOLA, RPL38, HMGN1, SPANXN4, MRPL37, LCE1F, CHMP3, SOX2, TSLIG3B, MED4, CYP3A43, TRIAP1, DNM2, ZNF407, SSX5, CDC73

Cells: T.T (Esophageal Squamous Cell Carcinoma Cell Line)
Setup: Timecourse, 14 Days
Phenotype: cell proliferation
